Gene set: BRD-A04308630_-666_MCF7_24.0_h_10.0_um
Species: Homo sapiens
Database: Harmonizome dataset LINCS L1000 CMAP Signatures of Differentially Expressed Genes for Small Molecules
Set type: small molecule perturbation
Association: gene-small molecule associations by differential expression of gene following small molecule perturbation
Measurement: gene expression by L1000 assay

Increased expression (17):
1060P11.3, ANPEP, APOBEC3G, BTG2, C3, CCND2, CPA3, IKZF1, IL1R1, LRRC17, MAN1A1, OLFM4, PDGFC, SERPINA1, SNAI2, TFAP2A, VTCN1

Decreased expression (7):
- GPX3 (glutathione peroxidase 3)
- KRT7 (keratin 7)
- TFF1 (trefoil factor 1)
- FABP5 (fatty acid binding protein 5)
- PEBP1 (phosphatidylethanolamine binding protein 1)
- PITX1 (paired like homeodomain 1)
- CEACAM6 (CEA cell adhesion molecule 6)
